# CD28

Organism: Homo sapiens
Source: Harmonizome dataset LINCS L1000 CMAP CRISPR Knockout Consensus Signatures
Set type: gene perturbation
Association: gene-gene associations by differential expression of gene A following perturbation of gene B
Measurement: gene expression by L1000 assay

CD28 molecule. The protein encoded by this gene is essential for T-cell proliferation and survival, cytokine production, and T-helper type-2 development. Several alternatively spliced transcript variants encoding different isoforms have been found for this gene.[provided by RefSeq, Jul 2011] (NCBI Entrez Gene Database, 940)

Increased expression (248):
MAGEA3, SLC5A6, RPS4Y1, RNF167, GNAS, FIS1, CCL20, LGALS13, XPO7, DEPP1, PRKCA, DEFB1, MAGEA12, KDM5D, TNFAIP3, USP18, PGGHG, CYP1A1, ODAM, PLS3, SERPINB6, SEMA3C, NR1D2, MAL, PRAME,
PLAUR, TJP2, ENO2, IVNS1ABP, TUBB2A, EDN1, NEDD9, OXTR, KRT17, EIF1AY, TRIM16, ZIC1, LAMP3, DIPK1A, IKBKE, RCAN1, ADM, ACKR3, TGM2, ATF3, CX3CL1, SLC6A14, CARMIL1, RRS1, CXCL5,
LAMB3, S100A2, GRAMD2B, AUTS2, ACP6, OPTN, MMP12, PIK3CD, ACAT2, PFKP, LAPTM4B, FAM30A, ALOX5AP, BHLHE41, JPT2, AGTPBP1, PITRM1, SCGB1A1, SFTPB, CASP10, EXOC5, HACD1, LTBP2, PLCB4, KCNN4,
SFTPA2, KIT, MAGEA1, SORL1, IL2RG, TPX2, HNRNPUL1, TLK2, FOXG1, PDZD2, FOSL2, CEBPD, PRKCH, LBH, RELB, PSME4, LCP1, LAMC2, BAMBI, HLA-DQA1, CXCL8, TRIM29, MAGEA4, FXYD5, GDI2,
BMAL2, GNA13, MYO5A, CALM3, LCP2, CAPNS1, MAB21L1, SSR1, SMYD2, PLAG1, KRT16, RBPJ, PALLD, GPR183, MMP10, MED1, PAAF1, EYA2, PRPF8, MACF1, ARFIP2, TADA2A, ENO1, MUC16, CD55,
RAB6A, RHOA, AARS1, CSE1L, SORT1, TNFRSF12A, PTHLH, POGK, TP63, S100A7, KLF9, NRN1, CASC3, HSPG2, KIFAP3, NCF2, YWHAZ, YLPM1, VWA8, PRUNE1, AKR1C2, TCIM, ELAVL1, SCAMP1, EPN2,
PSMD10, ATF6, BCAS3, SCD, NCAPD2, RFTN1, IL27RA, ASH2L, ITGB2, ZNF318, PRMT1, PIP4K2A, AKT3, CD70, TRIP6, TMEM255A, F8, DUSP22, RFC2, CD3D, SLAMF7, CLNS1A, KRT6A, CORO1A, BPHL,
IL32, COL7A1, ATP2B4, AOPEP, CXCL13, SPRR1B, BPIFA1, CTSZ, OTULINL, RPS5, OGA, KDM5B, LRRN3, SNRPB, SH3BP4, ADAMTS1, PTGES, VPS45, IDE, SSX1, CCR5, MAGEC2, NUP205, TKTL1, PER1,
ACTA2, SCD5, LAIR2, MKNK1, SLC16A7, PCBP4, TRAF1, LIF, NNT, POP5, DDX3Y, GOLGA3, IL13RA2, CXCL1, WWC2, KDM3A, PSMB4, TESC, CAPN7, ALDH3B1, ATP9A, ADAMTS5, SVIL, HSP90B1, OPHN1,
ATP10A, AP1S2, CALB1, FAIM, CAV2, IGBP1, NFYA, MED6, ZMIZ2, TAF9B, WDR7, ZNF410, RGS1, TDP1, LYST, IL2RB, SRP72, FSTL3, CDA, CD2, YARS1, PDHA1, BCL2A1

Decreased expression (248):
DNAJA3, MAP7, HMGCS1, METRN, APOD, HS2ST1, SCGB1D2, ADIRF, TNNT1, CXCL14, PPP1R3C, CLU, TSPAN13, SCGB2A1, SPARCL1, COL11A1, CDC20, GAS1, ESR1, EEF1A2, MT1E, XIC, TFPI, NPY, PRSS3,
PRR15L, SLC1A1, HEPH, FRZB, NRGN, LAMP5, NUDT9, CCNG2, BEX1, SKAP2, CHAC1, KCNE4, NPY1R, TMEM158, ANPEP, CPB1, SLC30A1, SCUBE2, MBOAT7, CILP, FGFR3, ABHD3, SPOCK1, SLC38A1, PDZK1,
ISYNA1, MT1F, RNASE1, FGF13, ARNT2, LSM5, RASGRP2, TPSAB1, THY1, IL1R1, STXBP2, MEN1, ECM1, SEZ6L2, TIMP1, SH3BGRL, MT1M, ZNF91, TMT1A, OLFML3, RAPSN, NPTX2, CCND2, NMU, CA2,
FKBP4, COL10A1, CCK, STAT3, RGS13, CRIP2, CD36, ADGRG2, HOPX, TPD52L1, ZFP36L1, GLB1L2, MT1H, LMO2, SPINK2, SEMA6A, TOB1, NEAT1, HSD17B2, CHRDL1, CRISP3, PDGFD, DPYSL2, PCP4, PAX5,
DEPTOR, LEF1, BMP4, TBC1D9, KRT8, ARHGAP29, SGK1, VPREB3, COL5A2, MB, CRIP1, PFKM, SCGB2A2, PAPSS2, CXCL12, CST6, ANKRD10, SPON2, NT5E, PKP2, PTPN13, PDGFRA, SECTM1, SLC26A2, TMSB15A,
TFF3, ELAPOR1, VCAM1, MT1G, AKAP7, ABAT, CPE, HBB, TST, VAMP1, RAMP1, SST, PRKAR2B, ANXA4, SYBU, FBXO2, EIF5A, GJA1, LXN, PXDN, ABCD3, COMP, GULP1, PROM1, HSPA2,
IL17RB, FBXL14, RGS4, KRAS, PPL, ENPP1, MT1HL1, CLC, SIKE1, SCAND1, SLC44A4, PID1, SERPINE2, RET, SLBP, KIF1A, DUSP6, RAPGEF5, PLAAT4, CTSH, NDN, TTYH1, S100P, BLNK, EPHX1,
C14orf132, PDLIM5, PELI1, LGALS3, KAZN, NOTCH2NLA, GPM6B, ADD3, SERPINA3, PPP1R16B, RTN2, HAUS3, EREG, CD52, SPON1, SCRG1, SLC15A2, SLC24A3, SMC1A, PUDP, BEX4, PLSCR4, ATP2A3, PPP3CA, DENND2D,
PDPK1, DCPH1, TNFAIP6, EDN3, STK39, RGS16, SNAI2, MS4A1, CAMK2N1, CEACAM6, WT1, EZR, PRSS8, SC5D, LDOC1, DMBT1, PTGDS, RBBP8, CD320, PSMB10, ZCCHC10, MCFD2, CDH11, FZD2, PCSK1N,
DNAJC12, PTK2B, PARM1, RHOBTB3, PLCXD1, PLEKHF2, DNALI1, OAT, MGRN1, PEG3, TOR1A, DKFZP586I1420, AZGP1, AHR, TGIF1, NNMT, TCEAL9, PLCH1, CDS1, MAPK13, SLC2A10, SERPINA6, CRISPLD2

Link: https://ncbi.nlm.nih.gov/gene/940
